Gene list: Adipocytes Rosa Bmpr2 Delx GSE94784 1
Species: Mus musculus
Database: Enrichr library RNAseq Automatic GEO Signatures Mouse
Study: GSE94784
Set type: genes differentially expressed between conditions of a GEO RNA-seq study

Up-regulated or higher (250):
Aaas, Abcb8, Acat1, Acsf2, Acvr1b, Adamts4, Adamtsl1, Adgra2, Agrn, Aldh1b1, Aldh1l1, Aldh5a1, Angpt4, Anks6, Anpep, Arhgap6, Armcx2, Atp1a3, Atp5if1, Atp9a, AW011738, B4galt6, BC028528, Bhlhb9, Bicc1,
Bmal2, Btbd6, C1qtnf6, Cacng7, Cand2, Cc2d2a, Ccdc8, Cd1d1, Cd276, Cd68, Cdc20, Cdc25b, Cdon, Cerk, Clybl, Col14a1, Col3a1, Col5a3, Cpxm1, Cryz, Cxxc5, Cygb, Cyp2d22, Cyp7b1, Dbn1,
Dcakd, Dcbld2, Ddx60, Dennd2d, Depdc5, Dera, Dhrs3, Dhx58, Dio3, Dipk1b, Dkk3, Dut, Ech1, Echs1, Ednra, Efnb1, Elp3, Emilin1, Enpep, Esr1, Etfbkmt, Fads6, Fam131a, Fam13c, Fam20a,
Fdxr, Fgd1, Fibin, Fndc4, Fstl1, Fzr1, Gal3st4, Gbp3, Gbx2, Gfpt2, Gfra4, Ggt5, Gm13337, Gm15583, Gm16485, Gm7901, Gpsm2, Gpx7, Greb1, Grik5, Gtf2i, Gtf2ird1, H1f10, Hadh, Hcn4,
Hp1bp3, Htra3, Ier5l, Ifi202b, Ifi205, Ifih1, Ifit1, Ifit3, Ift70b, Igsf3, Igtp, Il4ra, Ing4, Irf7, Irf9, Irgm2, Irx1, Isg15, Islr, Ivd, Kcnd1, Kdm4b, Kif21b, Kif2c, Klhl17,
Klhl42, Kremen1, Ksr1, Lama1, Lgi2, Lhfpl2, Lifr, Limd2, Llgl1, Lmf2, Lrp3, Ltbp4, Macroh2a2, Maged1, Maged2, Mamstr, Medag, Mex3a, Mfap2, Mgat3, Mgst1, Mllt6, Mmp19, Mmp2, Mmut,
Mov10, Mpst, Msi1, Mtmr11, Myadm, Myo7a, Naprt, Ndufaf3, Nelfb, Neurl1b, Niban1, Cnp, Nqo2, Nynrin, Oasl2, Obsl1, Ogn, Id3, Pabpc4l, Pacs1, Parp14, Pbx2, Pde6d, Pdlim4, Pgr,
Phgdh-ps1, Pianp, Pknox2, Plekha5, Plk1, Plscr4, Ccn3, Pofut4, Ppp1ccb, Ppp6r2, Prickle1, Prr7, Psmb8, Psmb9, Ptk7, Ptprj, Pxdn, Pygo1, Pyroxd2, Rbl2, Rcbtb2, Recql, RP24-78F23.1, Sack1d, Sall2,
Sapcd2, Sardh, Scara3, Sdc1, Selenbp1, Sema3b, Sema4c, Sirpa, Slc1a5, Gda, Slc43a3, Slc44a1, Slfn5, Smarca2, Sntb1, Spon2, Srpx, Sspn, Stat1, Stat2, Stat5b, Tacc1, Tap1, Tead2, Thbs2,
Thra, Tm7sf3, Tmem86a, Tmem9, Tnfrsf1a, Tnfrsf1b, Ttyh2, Tubb4a, Uba7, Ubald2, Ubtf, Uevld, Unc5b, Vill, Vstm4, Xaf1, Xkr5, Ypel3, Zc3h6, Zcchc24, Zfp217, Zfp362, Zfp518b, Zfp629, Zmym3

Down-regulated or lower (250):
2900026A02Rik, Ablim3, Acot9, Acta1, Adcy8, Ahcyl2, Aif1l, Akap12, Aldh1a1, Amot, Amz1, Angptl4, Apob, Apobr, Arrdc4, Asah1, Asb5, Atosb, Atp1b1, Avpr1a, Bdh1, Bdnf, Bltp3b, C3, C4bp,
Cacul1, Cadm4, Calr4, Capza1-ps1, Ccdc71l, Ccdc81, Cd44, Cdc42ep3, Celf2, Cep126, Cfap157, Cfap36, Cfap43, Cflar, Chst1, Cldn12, Cobll1, Coch, Col4a6, Cpe, Cpeb2, Crct1, Cryab, Crybb3, Cstb,
Ctnnd2, Ctxnd1, Cyp3a13, Cystm1, Dbndd2, Degs1, Diaph2, Dlk2, Dnaaf9, Dnajb9, Dock5, Dpp7, Dusp3, Dusp6, Dynll2, Egln3, Eif1, Ell2, Elmod1, Ereg, Fam13b, Fam177a, Fbln5, Fgd3, Fhl2,
Flnb, Fosl1, Foxg1, Foxn1, Gabarapl2, Galnt17, Galnt18, Rgs16, Gfod1, Ghr, Gm42927, Gm43517, Gm45038, Gm8615, Gpr50, Grem1, Gsto1, Gsto2, Gxylt1, H2-M9, H2bc6, H3c2, H4c1, Havcr2, Hebp1,
Hecw1, Hs3st3b1, Hsd3b1, Htr1b, Htr2a, Ifrd1, Igsf11, Il11, Itgav, Itgb1, Itgbl1, Jam2, Jph1, Klf5, Klhl18, Klhl30, Lce1g, Lce1h, Lipg, Lrp2, Lrrc39, Lrrc4c, Lrrc75a, Lrrfip1, Fez1,
Macc1, Maff, Mafk, Mamld1, Map2k3, Map2k7, Mcam, Mfsd2a, Mindy3, Mllt11, Mlph, Mmp10, Mmp13, Mmp16, Mob3c, Mrps6, Msx2, Mycn, Myl12a, Myo1c, Nabp1, Ngf, Nipal1, Nkain2, Noct,
Nppb, Nrg1, Nrk, Nt5dc3, Nucb2, Nup62cl, Oser1, Osr1, Oxr1, Oxsr1, P2ry2, Pacsin2, Pcdhgb8, Pde4dip, Pdk4, Pdpn, Phgdh, Plaur, Plekhh2, Plk3, Plpp1, Polr1g, Ppm1l, Ppp1r13l, Ppp1r15a,
Prkar2a, Prkcg, Ptchd4, Ptgs2, Ptp4a1, Pvr, Pxdc1, Rab3ip, Rap2a, Rassf1, Rassf3, Rbm18, Rel, Retreg1, Rin1, Rnf128, Rnf24, Rps6ka2, Rrp8, Rwdd4a, S100a7a, Sacs, Sap18, Sap18b, Sat1,
Sema3a, Sema7a, Serpina3f, Serpina3h, Serpina3i, Serpina9, Serpinb8, Sh2b3, Sh3bgr, Slc36a1, Slc5a3, Slc6a12, Slc6a5, Slc7a13, Slc7a1, Slco1a5, Smim10l2a, Snx24, Snx30, Stk40, Stx3, Syt13, Tfpi2, Thsd7a, Timp3,
Tjp2, Tll1, Tmbim1, Tmcc3, Tmem200a, Tmem41b, Tnc, Tnfaip3, Tnfrsf12a, Tnfsf18, Tns3, Trak2, Trim16, Tspan2, Ttll11, Ttll3, Ube2f, Uchl1, Unc13c, Uprt, Vegfc, Vps13a, Wnk1, Zdhhc2, Zfp37
